Thymopentin_SW 900
Homo sapiens, Harmonizome dataset Tahoe Therapeutics Tahoe 100M Perturbation Atlas

Thymopentin perturbation in SW 900 cell line (Tahoe Therapeutics)

Set type: drug perturbation
Association: gene-drug perturbation associations by differential expression of gene following drug perturbation
Measurement: gene expression by RNA-seq

Increased expression (100):
GBE1, NAMPT, FNDC3B, FAM13A, HIF1A, ITGA2, CD109, DCBLD2, UBA6, ZNF292, PLOD2, RNF145, MYH9, MAP4K4, AHR, CDC73, PTK2, RUNX2, CENPF, ABCA1, NUP58, SUCO, NRIP1, ACTR3, ADAM17,
EPS8, EYA1, PPFIBP1, MCTP2, HUWE1, FBXL5, DHX15, PRELID2, CCNL1, DOCK5, UBR5, SMOX, RBPJ, GPCPD1, ARHGEF12, TFG, HELZ, AFDN, SEC23A, SPTBN1, FHIP1A, SMAD3, PTPN14, CAB39, BTAF1,
WDR26, DST, RAB8B, TM9SF3, ELL2, SLTM, CARD16, SPRED1, PTPN12, UBE2E3, CXCL8, TPM3, MNAT1, SNX9, HIVEP2, CHD1, BCLAF1, ETNK1, USP12, KDM6A, ATP13A3, MYO1B, SS18, GPRC5A, SREK1,
VEGFA, MSN, VMP1, ADAM9, CDCP1, VEGFC, PTBP3, COPA, NEK7, TENT2, SP3, PSMD14, BIRC3, IL6ST, YAP1, ANLN, MGAT5, ANKRD11, KMT2E, ETV6, NFKB1, XPO1, ECT2, DHX9, FOSL1

Decreased expression (100):
- GAPDH (glyceraldehyde-3-phosphate dehydrogenase)
- CYP1B1 (cytochrome P450 family 1 subfamily B member 1)
- PTMA (prothymosin alpha)
- TMSB10 (thymosin beta 10)
- FTL (ferritin light chain)
- HLA-B (major histocompatibility complex, class I, B)
- MT2A (metallothionein 2A)
- FN1 (fibronectin 1)
- HSPA5 (heat shock protein family A (Hsp70) member 5)
- TPT1 (tumor protein, translationally-controlled 1)
- SQSTM1 (sequestosome 1)
- VIM (vimentin)
- RPL35A (ribosomal protein L35a)
- S100A6 (S100 calcium binding protein A6)
- IFI27 (interferon alpha inducible protein 27)
- HSP90B1 (heat shock protein 90 beta family member 1)
- RPS6 (ribosomal protein S6)
- NRG1 (neuregulin 1)
- RPL31 (ribosomal protein L31)
- RPL37A (ribosomal protein L37a)
- B2M (beta-2-microglobulin)
- SFTPA2 (surfactant protein A2)
- RPLP1 (ribosomal protein lateral stalk subunit P1)
- RPS24 (ribosomal protein S24)
- RPS29 (ribosomal protein S29)
- RPS8 (ribosomal protein S8)
- IER3 (immediate early response 3)
- ACTG1 (actin gamma 1)
- S100A10 (S100 calcium binding protein A10)
- RPS19 (ribosomal protein S19)
- LMNA (lamin A/C)
- EIF1 (eukaryotic translation initiation factor 1)
- RPL37 (ribosomal protein L37)
- RPL26 (ribosomal protein L26)
- RPL23 (ribosomal protein L23)
- RPS27 (ribosomal protein S27)
- RPL34 (ribosomal protein L34)
- EXT1 (exostosin glycosyltransferase 1)
- GNAS (GNAS complex locus)
- RPL38 (ribosomal protein L38)
- RPS27A (ribosomal protein S27a)
- RACK1 (receptor for activated C kinase 1)
- RPS11 (ribosomal protein S11)
- RPS21 (ribosomal protein S21)
- RPS25 (ribosomal protein S25)
- RPL9 (ribosomal protein L9)
- IFI6 (interferon alpha inducible protein 6)
- CALR (calreticulin)
- ZSWIM6 (zinc finger SWIM-type containing 6)
- RPS16 (ribosomal protein S16)
- RPS3 (ribosomal protein S3)
- TMSB4X (thymosin beta 4 X-linked)
- RPLP2 (ribosomal protein lateral stalk subunit P2)
- CD55 (CD55 molecule (Cromer blood group))
- RPL12 (ribosomal protein L12)
- LOC102724023 (glutamine amidotransferase class 1 domain containing 3B)
- RPS20 (ribosomal protein S20)
- RPS23 (ribosomal protein S23)
- RPS12 (ribosomal protein S12)
- RPL11 (ribosomal protein L11)
- INTS6 (integrator complex subunit 6)
- SOX4 (SRY-box transcription factor 4)
- RPL36 (ribosomal protein L36)
- ABL2 (ABL proto-oncogene 2, non-receptor tyrosine kinase)
- HLA-A (major histocompatibility complex, class I, A)
- RPL19 (ribosomal protein L19)
- RPL8 (ribosomal protein L8)
- NDRG1 (N-myc downstream regulated 1)
- ASH1L (ASH1 like histone lysine methyltransferase)
- HNRNPH1 (heterogeneous nuclear ribonucleoprotein H1)
- S100A9 (S100 calcium binding protein A9)
- TPI1 (triosephosphate isomerase 1)
- SLC38A2 (solute carrier family 38 member 2)
- CANX (calnexin)
- RPS5 (ribosomal protein S5)
- RPL28 (ribosomal protein L28)
- TFPI2 (tissue factor pathway inhibitor 2)
- RPLP0 (ribosomal protein lateral stalk subunit P0)
- LOC112694756 (uncharaterized LOC112694756)
- P4HA2 (prolyl 4-hydroxylase subunit alpha 2)
- ENO1 (enolase 1)
- ZC3HAV1 (zinc finger CCCH-type containing, antiviral 1)
- ARF1 (ARF GTPase 1)
- CD63 (CD63 molecule)
- RPL30 (ribosomal protein L30)
- SLC38A1 (solute carrier family 38 member 1)
- AEBP2 (AE binding protein 2)
- RPL32 (ribosomal protein L32)
- LGALS1 (galectin 1)
- ENO2 (enolase 2)
- ARL6IP1 (ARL6 interacting reticulophagy regulator 1)
- UGDH (UDP-glucose 6-dehydrogenase)
- STC2 (stanniocalcin 2)
- FTH1 (ferritin heavy chain 1)
- RPS15 (ribosomal protein S15)
- WSB1 (WD repeat and SOCS box containing 1)
- NAP1L1 (nucleosome assembly protein 1 like 1)
- HMGA1 (high mobility group AT-hook 1)
- SYT1 (synaptotagmin 1)
- MTDH (metadherin)
